LJP005 HEPG2 24H-torin-2-10
Homo sapiens, Enrichr library LINCS L1000 Chem Pert

Set type: genes differentially expressed after treatment with a drug or compound
Resource: https://clue.io/

Up-regulated or higher (118):
ABCA2 ABCC3 AKAP8 AKR1C1 ALG13 ANKRD28 ATF4 ATP9A CAMLG CAPN3 CBLB CCNB1IP1 CCNL2 CHI3L1 COBL COL10A1 COL9A3 CP CSGALNACT1 CSNK2A2 DDIT3 EGFR EIF3D EIF4B ENOSF1
EPAS1 ERBB3 F5 FGG GABARAPL1 GADD45B GOLGA8A GOLGA8B GOLGA8H GSAP GSDMB GSN H2AC6 HBP1 HMGCS1 HNRNPD HNRNPDL HSD17B11 HTATIP2 IFRD1 ITGAM KCNN4 KDM3A KDM5D KHDC4
KLF6 KLHL24 KRT7 KYNU LCN2 LDLR LETMD1 LIMCH1 LOC100272216 LOC100499177 LOC399491 LPIN1 MAF MFAP5 MTMR11 MXI1 N4BP2L2 NDRG1 NPC1 NPIPA1 NSMF NT5C2 NUPR1 OAT OPTN
ORM1 OSBPL1A PARP6 PDE8A PIEZO2 PIK3IP1 PILRB PKD1P1 PLCB4 PRAF2 PRNP PSPC1 RAB4A RAP1GAP RB1CC1 RBP4 RIOK3 RNMT RSRP1 S100P SAT1 SCD SETD5 SH3YL1 SLC2A6
SNHG32 SPATA20 SPINK1 STX1A TAF1D TARBP1 TATDN2 TF TGM2 THBS3 TIAM1 TM4SF1 TM4SF4 TMC5 USP34 VAT1 WDR45 ZKSCAN1

Down-regulated or lower (157):
SNRNP25, DCPH1, TMEM176A, CAV1, PBK, LUM, NBN, HMGB3, CENPF, PTTG1, RNASEH2A, CLU, COL3A1, CDK1, CDKN3, LMNB1, KRT6B, CCND1, MCM3, RRM1, VRK1, KIF23, RFC3, H2AZ2, TPX2,
UBE2C, NEIL3, DUT, IGL, TFDP1, HOXB7, NUSAP1, ECT2, MLLT11, CDC6, BASP1, HMOX1, ASF1B, GTSE1, TMPO, DPT, ASPM, S100A7, DSG3, SNRPG, LSM6, UBE2S, SEPTIN2, MYBL2, GINS1,
HLA-DQB1, MKI67, RPA3, CDC42, PCLAF, KRT6A, RFC5, BUB1, CD24, HOXB6, ESR1, TOP2A, TACSTD2, CENPA, FEN1, CCNB2, TMX1, CPVL, OIP5, TMEM47, JCHAIN, NPY1R, HPF1, S100A10, SHCBP1,
NR2F2, MCM4, MCM10, CDCA3, MYCBP, HMGN2, PXMP2, CDC25A, SPP1, ZWINT, SPC25, BIRC5, GINS2, FOXM1, COL1A2, P3H2, CXCL14, DEPDC1, LSM5, DCN, PFN2, CALML3, TNC, PLK1, TK1,
GGH, PBX1, AURKA, PSMC3, EMP2, RAD51AP1, TSPAN6, CA12, MAD2L1, RRM2, CEP55, TPBG, PCP4, DLGAP5, TUBB, TRMT5, HNRNPA0, BRCA1, DSCC1, KIF4A, CKS2, F3, KIF18B, NAT1, UGT2B17,
CDCA4, PSIP1, ID3, TCF4, GJA1, PKP1, H2AX, TMEM14A, SMAD1, ERH, HMGB2, TYMS, MCM2, EIF5A, STMN1, CDCA8, POLE2, SRSF7, NEK2, DHFR, ADI1, TMEM106C, IFI16, WNT5A, CCNA2,
DTL, PSMA2, EFEMP1, XIST, CDC20, KIF11, CENPU
